Organism: Mus musculus
Source: Enrichr library SysMyo Muscle Gene Sets
Set type: genes differentially expressed in disease samples or models against controls
Resource: http://sys-myo.rhcloud.com/

Down-regulated or lower (184):
4930503L19Rik, Acadm, Adamtsl3, Adgrl2, Ado, Aebp1, AIM1, Aldh1l2, Alox5ap, Areg, Arhgap35, Arrb2, Arsj, Atad2, Atp10d, BC023829, BC028528, Bckdhb, Bex3, Ca13, Ca3, Cadm4, Calml4, Ccdc120, Ccdc136,
Ccnd1, Cd109, Cd248, Cd24a, Cd47, Cda, Cdca8, Cib2, Cited2, Clmb, Clmp, Cnpy4, Cpne2, Crlf3, Csf1, Cyb5a, Dab2, Desi2, Dhrs7, Diras2, Dpysl3, Ebpl, Echs1, Emb, Emc9,
Emd, Emilin1, Eml1, Epb41l1, Epb41l3, Eva1c, Fam20c, Fmnl2, Foxc1, Foxf2, Foxq1, Fut8, G6pdx, Gas2l3, Gch1, Gpd2, Gpr155, Grhpr, Gstm1, H1f2, Hacd4, Haghl, Haus1, Heatr5a, Hjurp,
Hoxa11, Hspa1a, Id2, Ier3, Ifitm1, Igsf8, Il1rn, Irgm1, Kctd15, Kctd17, Kif11, Kmt2e, Lig1, Limd2, Lpp, Lrrc40, Lrrc75b, Lrrc8c, Lynx1, Map2k6, Mapre2, Mc2r, Me2, Hgf, Mgarp,
Mgst2, Mpzl1, Mr1, Myo5a, Nans, Ncaph, Ndrg2, Nicn1, Npr3, Nqo2, Nr4a2, Nrm, Nrn1, Nxpe3, Olfml3, Pank1, Pbk, Pde4b, Pde6d, Pdgfra, Pi4k2b, Pim2, Plaur, Plcb3, Plpp3,
Plxnd1, Pon3, Prc1, Prep, Prkca, Pkd2, Prkg2, Prr11, Ptgr3, Pttg1, Rab13, Rab23, Ranbp3l, Reck, Rell1, Rfc5, Rfwd3, Rpa1, Rrbp1, Rrm2, Sall2, Sav1, Septin8, Serhl, Shc2,
Shroom4, Slc25a12, Slc25a37, Slc38a6, Slc43a3, Smad7, Smyd4, Snai2, Steap2, Stmn2, Stx2, Tafa5, Thbs2, Tifa, Timp3, Tlcd2, Tlr2, Tnfaip2, Tpst1, Trib3, Trps1, Ttc39c, Uhrf1, Unc5b, Unc5c,
Ushbp1, Usp48, Vcan, Vrk1, Wipf1, Rad51, Zfp365, Zfpm2, Zmynd8

Gene set: MGS1002 Murine C2C12 myotube 12h diff v 0h diff GSE16992
Study: GSE16992
